Organism: Homo sapiens
Source: Enrichr library LINCS L1000 Chem Pert
Set type: genes differentially expressed after treatment with a drug or compound
Resource: https://clue.io/

Up-regulated or higher (53):
AP2S1, AP3S2, APOA1, BBIP1, BECN1, BRAP, CBLL1, CCNC, CEP76, CHML, CLCNKB, CPD, DTNA, DUSP6, DYNC1LI2, EPB41L1, EXT1, FASTKD5, HAVCR1, HUS1, IGF2R, IL16, IL22RA1, INTS9, ITGA5,
KCNJ12, KDM5B, LRPAP1, MLNR, MVB12B, NCR1, NPAS1, NPR2, NPRL3, NR0B1, NR0B2, NRXN3, PCMT1, PDE4DIP, PIGF, POLR2I, PPFIBP2, PPIA, PWP1, SOS2, STK38, TAF4, TBC1D1, TM4SF1, TMEM50A,
TNFRSF9, UBR7, WASHC3

Down-regulated or lower (46):
APMAP, APOC4, APOE, ASAP3, ASGR2, ASMT, BRCA2, CASP10, CDC14B, CENPS, CR2, DRD1, EDA2R, ENPP1, ERC2, ERG, ESRRA, FERMT2, HLA-DRA, HPCAL4, HSPA13, MTCL1, NQO2, PAK4, PLP1,
PLS3, PLXDC1, PLXNA1, PODXL, POLR3F, RETREG2, RFPL2, RFX1, RGS5, RPL18, SERPINB3, SIKE1, SLC22A1, SLC25A16, SLC30A10, SLC38A6, SLC3A2, SPINK2, SRGN, SSTR3, TMEM230

Gene list: CPD002 MCF7 6H-trioxsalen-10.0
